(R)-Bicalutamide-1400 mg/kg in CMC-Rat-Kidney-3d
Rattus norvegicus, Enrichr library DrugMatrix

Set type: genes differentially expressed in rat or human cells and tissues after a compound
Resource: https://ntp.niehs.nih.gov/drugmatrix/

Up-regulated or higher (323):
Aadat, Abca2, Acat1, Acly, Acsm2, Adi1, Adora3, Auh, Akap12, Akt2, Aldh3a2, Aldh6a1, Ammecr1l, Ankrd13c, Anpep, Anxa1, Apoa1, Apoa2, Apoc1, Arf4, Arf5, As3mt, Atf3, Atp5f1c, Atp5mc1,
Atp5mf, Atp6v0b, Azgp1, Bcap31, Bola3, Bsg, Btf3l4, Btg2, C1qc, C5h1orf210, Calm2, Cbs, Ccl6, Ccn2, Cd74, Cdh1, Cdk1, Cebpd, Cept1, Chd1l, Cldn3, Cltc, Cltrn, Cmbl, Cmpk1,
Cnppd1, Col4a1, Col4a5, Col6a3, Comt, Copa, Cops4, Cops9, Cox7b, Cpa3, Cpeb4, Cpt1a, Crem, Cryab, Csrp1, Cstb, Ctsh, Ctsl, Cubn, Cxcl10, Cxcl11, Cxcl16, Cyb5a, Cyp2c22, Cyp2c6,
Cyp2e1, Cyp3a18, Cyp3a23-3a1, Dcn, Dcxr, Decr1, Defb1, Dennd5a, Depp1, Dnaja2, Dpp7, Dram2, Dusp11, Echdc2, Ehhadh, Eif4a1, Eif4e, Eif5b-ps1, Emc3, Erlin1, Esd, Ethe1, Fabp1, Fbln5, Fcgr3a,
Fgf9, Fmc1, Ftcd, Fth1, Furin, G6pc1, Gadd45a, Galnt11, Gc, Gchfr, Gclc, Glb1, Glmp, Glod5, Glyatl2, Golga7, Gpx3, Grpel1, Gtf2h5, Hadh, Hadhb, Hand1, Hcfc1r1, Herpud1, Hexa,
HIAT1, Hipk1, HIST1H4B, Hmgb1, Hnrnpk, Hopx, Hp, Hprt1, Hsd17b10, HSD3B, Hspa8, Hspbap1, Hspe1, Hypk, Ifrd1, Igfbp3, Inpp5f, Ipo7, Irf1, Irf2bpl, Itm2c, Kdelr2, Kgd4, Khk, Krcc1,
Krt7, L3hypdh, Lactb2, Lamtor2, Ldhal1, LOC100910973, LOC120101643, LOC302085, LOC690109, Lrrfip1, Lsm5, Lsr, Ltap1, Luc7l2, Lyz2, Maf1, Maged2, Mccc1, Mcee, Mgp, Mif, Mpc1, Mrpl53, Mtmr6, Mtus1,
Mxd4, Myh9, Nat8f3, Ndfip1, Ndrg1, Ndufb11, Nfe2l2, Ninj1, Nit2, Nlgn2, Nnt, Nop10, Nrep, Odc1, Pacsin2, Park7, Pcbp1, Pck1, Pdcd2, Pdcd6, Pde6d, Pef1, Per1, Pgap6, Phb2,
Picalm, Plac8, Plat, Plpbp, Plpp5, Pnrc1, Pon1, Pon2, Popdc2, Ppp1ca, Ppp1cb, Ppp2ca, Prdx1, Prkar1a, Prph, Psma2, Psmb10, Psmb3, Psmb4, Psmb7, Psmc2, Psph, Rab11a, Rab29, Rab5if,
Ran, Ranbp1, Rapgef5, Rarres2, Rbbp7, Rbm39, Rbp1, Rexo4, Rheb, Rho, Rhoc, Rnase4, Rnasek, Rnf5, Rpl10, Rpl32, Rpl39, Rps10, Rps11, Rps15, Rps17, Rps19, Rps6, Rpsa, RT1-Da,
Scn1b, Sctr, Sdcbp, Sdf4, Sdhd, Sec23b, Selenof, Selenow, Sephs2, Serpina3c, Serpina3n, Skic8, Slc30a9, Slc37a4, Slc38a3, Slc66a2, Slc7a12, Smim7, Snx2, Snx5, Son, Sorbs1, Sparc, Spon1, Spp1,
Sptbn1, Srsf11, Srsf5, Ssr2, Stard7, Sult1c2a, Sult1e1, Sypl1, Tagln, Tagln2, Tarbp2, Tbca, Tbce, Tgoln2, Timm13, Tmed2, Tmem14c, Tmem252, Tnfrsf12a, Tnfrsf9, Tnfsf13, Tns1, Top1, Tpm4, Tpt1,
Tram1, Trir, Trpm7, Tsc22d3, Tsku, Tst, Txn1, Tyrobp, Uba2, Ube2b, Ubr5, Ugdh, Vdac3, Vegfa, Vmp1, Vps29, Vps51, Vtn, Wbp2, Wls, Ywhah, Zfand6, Zfyve21

Down-regulated or lower (277):
Atp5f1a, Inhbe, Crtap, Mrpl28, Psma4, Mag, Pccb, Ccdc47, Agpat1, Fam98a, Hsd17b1, Kmt2b, Mpnd, Bmp4, Gabarap, Podxl, Ndufa10l1, Ndufa3, Gk, Hao2, Macrod1, Btbd2, C1qbp, Fmo3, Mrpl27,
Clpx, Gfm1, Pabir1, Akr1a1, Ube2z, Abhd14a, Pklr, Gucy1b2, Fhl2, Coa5, Mogs, Lrpap1, Pgam1, Acy1, Hnrnpf, Pole4, Ldhd, Slc22a5, Uap1l1, Nherf1, Dusp3, Coq7, Anapc5, Iah1, Cpd,
Pyroxd2, Pmvk, Commd8, Alad, Tmpo, Prodh2, Txnip, Ube3c, Eps8, Apcs, Bri3, Rhot1, Selenop, Gsta2, RGD1561181, Dstn, Puf60, Bdh2, Tsen34, Ndufb7, Fbxo9, Tmed7, Ndufaf8, Mdh1, Echs1,
Elovl1, Mrps7, Pecr, Slc22a18, Taldo1, Gstp1, Nme2, Calm3, Dus1l, Larp4b, Fh, Kcna2, Klk1b3, Slc4a4, Tmem50a, Akr7a3, Sat2, Nap1l4, Sumo3, Agtrap, Pttg1ip, Cd63, Palm2akap2, Ndufs7, Bach1,
Csde1, Slc22a2, Sar1b, Wdr13, Ypel3, Gnb1, Epcam, Rbis, Rps8, Pmpca, Cxcl12, Upb1, Cdc42, Sostdc1, Espn, Atp5pb, Pts, Hmga2, Mrfap1, Copz1, Ces1c, Tff3, Rack1, Klc1, Egf,
Acss2, Ap2m1, G0s2, Echdc1, Ppp3ca, Eef2, Arl2bp, Jade1, Pgk1, Uba3, Nme3, Cope, Churc1, Slc19a1, Psmc5, Sert1, Gclm, Slc25a10, Zfp644, Cndp1, Pi4ka, Xpo7, Pcca, Dao, Slco1a1,
Fmo1, Slc3a1, Trappc6a, Tcp1, Slc25a4, Psmg1, Bckdhb, Dpp4, Ppp2cb, Tmem80, Smpd1, Tceal8, Tmem11, Banf1, Tacr1, Mbd3, Plekhb2, Tmbim6, Scnm1, Naxe, Gatm, Timm21, Lrp2, Cuta, H1f0,
Enpep, Smad5, Acp2, Ndufb5, Umod, Lypla2, Ak3, Vps11, Rpl21, Ip6k1, Man2c1, C13h1orf115, Cryz, Agrn, Eif4g2, Ldhb, Cbx6, Gpm6a, Pdia3, Selenbp1, Ndufb8, Calb1, Hacl1, Vdac2, Atad3a,
Anp32a, Cisd1, Cycs, Sdhb, Mgat3, Ddc, RGD1564906, Slc25a30, Nomo1, Laptm4b, Plcg1, Rnpep, Eef1g, Ibsp, Psmc1, Tnfsf12, Rpl29, Nedd8, Fbxw5, Bckdk, Mdh2, Nit1, Dgkg, Cxhxorf38, Atp5po,
Ptprj, Mrps16, Slc25a3, Lamp1, Gsta3, Atp6v0e2, Nlrp6, Ctdsp1, Cert1, Urod, Sod1, Micos10, Cmtr1, Wsb2, Guk1, Swi5, Tubb4b, Slc7a7, Slc6a8, Kiaa1191, Idh3g, Pfdn5, Dusp7, Grhpr, Atp5mc3,
Agxt2, Dhrs1, Ankrd46, Plpp3, Pitpnb, Rps20, Eef1b2, Atp6ap2, Isg20l1, Msrb1, Fahd1, Tardbp, Sgta, Cisd3, Hspa5, Degs1, Suclg1, Spp2, Rbpms2, Mtarc2, Wdfy1, Atp1b1, Plau, Entpd4, Wdr83os,
Nudt4, Gbe1
